# MGS572 Human myocardium dilated cardiomyopathy after DuraHeart v before GSE21610

Organism: Homo sapiens
Source: Enrichr library SysMyo Muscle Gene Sets
Set type: genes differentially expressed in disease samples or models against controls
Resource: http://sys-myo.rhcloud.com/

Down-regulated or lower (67):
- DACH1 (dachshund family transcription factor 1)
- RETREG1 (reticulophagy regulator 1)
- IFI44L (interferon induced protein 44 like)
- OR7E111P (olfactory receptor family 7 subfamily E member 111 pseudogene)
- PROX1 (prospero homeobox 1)
- HHEX (hematopoietically expressed homeobox)
- TENT5A (terminal nucleotidyltransferase 5A)
- AZGP1 (alpha-2-glycoprotein 1, zinc-binding)
- SOX18 (SRY-box transcription factor 18)
- CMPK2 (cytidine/uridine monophosphate kinase 2)
- C1QB (complement C1q B chain)
- NTN4 (netrin 4)
- PLK2 (polo like kinase 2)
- INAFM2 (InaF motif containing 2)
- F8 (coagulation factor VIII)
- ZBED8 (zinc finger BED-type containing 8)
- RGS4 (regulator of G protein signaling 4)
- ZBED8L (ZBED8 like)
- PDE3A (phosphodiesterase 3A)
- FCN3 (ficolin 3)
- CDCA2 (cell division cycle associated 2)
- RRAD (RRAD, Ras related glycolysis inhibitor and calcium channel regulator)
- PPARGC1B (PPARG coactivator 1 beta)
- B3GALNT1 (beta-1,3-N-acetylgalactosaminyltransferase 1 (Globoside blood group))
- VCAM1 (vascular cell adhesion molecule 1)
- NKX2-5 (NK2 homeobox 5)
- MED25 (mediator complex subunit 25)
- NAB1 (NGFI-A binding protein 1)
- RAMP1 (receptor activity modifying protein 1)
- GBP2 (guanylate binding protein 2)
- CDIN1 (CDAN1 interacting nuclease 1)
- MNDA (myeloid cell nuclear differentiation antigen)
- KCNJ8 (potassium inwardly rectifying channel subfamily J member 8)
- DRAM1 (DNA damage regulated autophagy modulator 1)
- FCGR3B (Fc gamma receptor IIIb)
- PCYOX1 (prenylcysteine oxidase 1)
- C6 (complement C6)
- MAOA (monoamine oxidase A)
- RNF150 (ring finger protein 150)
- STARD7 (StAR related lipid transfer domain containing 7)
- CXCR2 (C-X-C motif chemokine receptor 2)
- BCL11A (BCL11 transcription factor A)
- AR (androgen receptor)
- CA14 (carbonic anhydrase 14)
- NDNF (neuron derived neurotrophic factor)
- CPQ (carboxypeptidase Q)
- PDE4D (phosphodiesterase 4D)
- CMTM8 (CKLF like MARVEL transmembrane domain containing 8)
- CNOT6L (CCR4-NOT transcription complex subunit 6 like)
- ASNS (asparagine synthetase (glutamine-hydrolyzing))
- KCNJ2 (potassium inwardly rectifying channel subfamily J member 2)
- MFHAS1 (multifunctional ROCO family signaling regulator 1)
- MAP3K1 (mitogen-activated protein kinase kinase kinase 1)
- CXXC5 (CXXC finger protein 5)
- PDE4B (phosphodiesterase 4B)
- F13A1 (coagulation factor XIII A chain)
- ANKRD37 (ankyrin repeat domain 37)
- CD14 (CD14 molecule)
- COQ2 (coenzyme Q2, polyprenyltransferase)
- ATP2B1 (ATPase plasma membrane Ca2+ transporting 1)
- LINC00881 (long independently transcribed non-coding RNA 881)
- CBX4 (chromobox 4)
- LRP2BP (LRP2 binding protein)
- SGMS1 (sphingomyelin synthase 1)
- CLCN3 (Cl-/H+ antiporter 3)
- KDR (kinase insert domain receptor)
- F5 (coagulation factor V)

Study: GSE21610
